Organism: Homo sapiens
Source: Enrichr library LINCS L1000 Chem Pert
Set type: genes differentially expressed after treatment with a drug or compound
Resource: https://clue.io/

Up-regulated or higher (141):
- AAMDC (adipogenesis associated Mth938 domain containing)
- ABI2 (abl interactor 2)
- ABR (ABR activator of RhoGEF and GTPase)
- ACP2 (acid phosphatase 2, lysosomal)
- ADAM20 (ADAM metallopeptidase domain 20)
- ADCY2 (adenylate cyclase 2)
- ADH5 (alcohol dehydrogenase 5 (class III), chi polypeptide)
- AGPAT1 (1-acylglycerol-3-phosphate O-acyltransferase 1)
- AKR1B1 (aldo-keto reductase family 1 member B)
- AKR1C2 (aldo-keto reductase family 1 member C2)
- AKT1 (AKT serine/threonine kinase 1)
- ALDH3A1 (aldehyde dehydrogenase 3 family member A1)
- ALDH7A1 (aldehyde dehydrogenase 7 family member A1)
- ALG12 (ALG12 alpha-1,6-mannosyltransferase)
- ALG8 (ALG8 alpha-1,3-glucosyltransferase)
- ANP32A (acidic nuclear phosphoprotein 32 family member A)
- APEH (acylaminoacyl-peptide hydrolase)
- APOE (apolipoprotein E)
- ARHGAP28 (Rho GTPase activating protein 28)
- ARHGEF3 (Rho guanine nucleotide exchange factor 3)
- ARID5A (AT-rich interaction domain 5A)
- ASAP2 (ArfGAP with SH3 domain, ankyrin repeat and PH domain 2)
- ASCC1 (activating signal cointegrator 1 complex subunit 1)
- ASCL1 (achaete-scute family bHLH transcription factor 1)
- ASRGL1 (asparaginase and isoaspartyl peptidase 1)
- AURKA (aurora kinase A)
- B9D2 (B9 domain containing 2)
- BICRAL (BICRA like chromatin remodeling complex associated protein)
- BTF3P11 (basic transcription factor 3 pseudogene 11)
- BUB1 (BUB1 mitotic checkpoint serine/threonine kinase)
- C2CD5 (C2 calcium dependent domain containing 5)
- C5 (complement C5)
- CAP1 (cyclase associated actin cytoskeleton regulatory protein 1)
- CAPG (capping actin protein, gelsolin like)
- CAV2 (caveolin 2)
- CAV3 (caveolin 3)
- CBLL1 (Cbl proto-oncogene like 1)
- CCDC144A (coiled-coil domain containing 144A)
- CCDC22 (CCC complex scaffolding subunit CCDC22)
- CCL25 (C-C motif chemokine ligand 25)
- CCND1 (cyclin D1)
- CDH3 (cadherin 3)
- CDHR1 (cadherin related family member 1)
- CDKN2D (cyclin dependent kinase inhibitor 2D)
- CDKN3 (cyclin dependent kinase inhibitor 3)
- CEP72 (centrosomal protein 72)
- CEP76 (centrosomal protein 76)
- CFLAR (CASP8 and FADD like apoptosis regulator)
- CHMP4A (charged multivesicular body protein 4A)
- CHRNA9 (cholinergic receptor nicotinic alpha 9 subunit)
- COL1A1 (collagen type I alpha 1 chain)
- COL8A2 (collagen type VIII alpha 2 chain)
- CPA4 (carboxypeptidase A4)
- CPD (carboxypeptidase D)
- CPED1 (cadherin like and PC-esterase domain containing 1)
- CRTC1 (CREB regulated transcription coactivator 1)
- DAPK1 (death associated protein kinase 1)
- DARS1 (aspartyl-tRNA synthetase 1)
- DBH (dopamine beta-hydroxylase)
- DCAF10 (DDB1 and CUL4 associated factor 10)
- DCAF6 (DDB1 and CUL4 associated factor 6)
- DDIT4 (DNA damage inducible transcript 4)
- DDX18 (DEAD-box helicase 18)
- DDX31 (DEAD-box helicase 31)
- DIO3 (iodothyronine deiodinase 3)
- DLEC1 (DLEC1 cilia and flagella associated protein)
- DNMT3L (DNA methyltransferase 3 like)
- DRD2 (dopamine receptor D2)
- DSE (dermatan sulfate epimerase)
- DSG1 (desmoglein 1)
- DTX3 (deltex E3 ubiquitin ligase 3)
- DUSP22 (dual specificity phosphatase 22)
- DYNC2LI1 (dynein cytoplasmic 2 light intermediate chain 1)
- EDEM3 (ER degradation enhancing alpha-mannosidase like protein 3)
- EIF5B (eukaryotic translation initiation factor 5B)
- ELAVL1 (ELAV like RNA binding protein 1)
- EN2 (engrailed homeobox 2)
- ENDOU (endonuclease, poly(U) specific)
- ENTREP3 (endosomal transmembrane epsin interactor 3)
- EPN2 (epsin 2)
- EPOR (erythropoietin receptor)
- ERLIN1 (ER lipid raft associated 1)
- ESR1 (estrogen receptor 1)
- EZH1 (enhancer of zeste 1 polycomb repressive complex 2 subunit)
- FBXO11 (F-box protein 11)
- FBXW11 (F-box and WD repeat domain containing 11)
- FERRY3 (FERRY endosomal RAB5 effector complex subunit 3)
- FOXRED2 (FAD dependent oxidoreductase domain containing 2)
- FUT1 (fucosyltransferase 1 (H blood group))
- GCFC2 (GC-rich sequence DNA-binding factor 2)
- GFI1 (growth factor independent 1 transcriptional repressor)
- GNL3L (G protein nucleolar 3 like)
- GPD2 (glycerol-3-phosphate dehydrogenase 2)
- GRID2 (glutamate ionotropic receptor delta type subunit 2)
- GRIK1 (glutamate ionotropic receptor kainate type subunit 1)
- GRM4 (glutamate metabotropic receptor 4)
- GRSF1 (G-rich RNA sequence binding factor 1)
- GTSE1 (G2 and S-phase expressed 1)
- H4C1 (H4 clustered histone 1)
- HCRTR2 (hypocretin receptor 2)
- HDAC1 (histone deacetylase 1)
- HECW1 (HECT, C2 and WW domain containing E3 ubiquitin protein ligase 1)
- HEMK1 (HemK methyltransferase 1, mitochondrial release factors N(5)-glutamine)
- HHLA1 (HHLA1 neighbor of OC90)
- HLF (HLF transcription factor, PAR bZIP family member)
- HNF4G (hepatocyte nuclear factor 4 gamma)
- HNRNPAB (heterogeneous nuclear ribonucleoprotein A/B)
- HSD17B11 (hydroxysteroid 17-beta dehydrogenase 11)
- IGFBP1 (insulin like growth factor binding protein 1)
- IGHM (immunoglobulin heavy constant mu)
- IGLV6-57 (immunoglobulin lambda variable 6-57)
- IL17RC (interleukin 17 receptor C)
- INF2 (inverted formin 2)
- ITGA7 (integrin subunit alpha 7)
- JPT2 (Jupiter microtubule associated homolog 2)
- JUN (Jun proto-oncogene, AP-1 transcription factor subunit)
- LGALS4 (galectin 4)
- MAGOHB (mago homolog B, exon junction complex subunit)
- MAIP1 (matrix AAA peptidase interacting protein 1)
- MNAT1 (MNAT1 component of CDK activating kinase)
- MPC2 (mitochondrial pyruvate carrier 2)
- NOSIP (nitric oxide synthase interacting protein)
- OAT (ornithine aminotransferase)
- PKP3 (plakophilin 3)
- PLK1 (polo like kinase 1)
- PLS1 (plastin 1)
- PPARG (peroxisome proliferator activated receptor gamma)
- PRKAG2 (protein kinase AMP-activated non-catalytic subunit gamma 2)
- PTK2B (protein tyrosine kinase 2 beta)
- RGS9 (regulator of G protein signaling 9)
- RPS5 (ribosomal protein S5)
- SLC27A3 (solute carrier family 27 member 3)
- STK10 (serine/threonine kinase 10)
- SYNGR3 (synaptogyrin 3)
- TCERG1 (transcription elongation regulator 1)
- THAP11 (THAP domain containing 11)
- TRAP1 (TNF receptor associated protein 1)
- UBE2C (ubiquitin conjugating enzyme E2 C)
- UBQLN2 (ubiquilin 2)
- UNC93B1 (unc-93B1 regulator of TLR signaling)
- VWA7 (von Willebrand factor A domain containing 7)

Down-regulated or lower (243):
LAGE3, CASK, JMJD6, ADAM5, EPHA4, ANKRD13C-DT, PPID, ARSB, ALOX5, GTPBP4, CENPA, COPE, C22orf31, CHKA, ARHGAP26, ELMO1, C6orf62, HES1, CACNB1, PIP4K2B, CTNS, COQ9, ADGRA2, GHR, C2CD2,
H2AC8, EML3, AAK1, FLAD1, GNB3, DNAAF1, CD84, ENOPH1, COX7A2, HAUS7, FXYD3, MELK, AP1M2, COL4A6, ARMC8, CXCL1, ACOT13, H2AC6, ATP5MJ, ATP6V1D, BTN3A1, CR2, CLDN9, GABRG2, EGFR,
FCAR, HAMP, CDC42EP3, BCL6, GUCA2B, NPAS2, GPX7, AHCYL2, FGFR3, AGGF1, MAN2B1, ABHD2, EBP, ARHGDIB, TIMM17B, DLX4, DKC1, CABP1, HROB, TRAM2, HNRNPC, ACTR5, ITIH3, RADX, COX5B,
CDKL5, CLTC, CCL22, ERG28, AGK, ITGB5, MYL9, CRYBB1, GPM6A, ANKRD27, IL1R1, DEGS1, ADCY2, EIF4G1, DUSP3, H2AZ2, CDC25A, AJAP1, CARS2, PRKACA, SLC2A9, MIR9-1HG, GUCY1A2, ALOX12, ANXA3,
ANKRD36BP2, GPATCH3, ZC2HC1C, AMD1, ESRRA, ATP5PB, ATP6AP2, CHST3, IKBKE, CRK, COA1, COL10A1, GK, GRAMD1C, COL5A1, CHRNA4, BACH1, CCNC, ASB1, PRUNE1, GPLD1, ARHGEF40, GPR25, CETP, NMT1,
CNIH1, ATM, CASP10, ADGRE3, LSR, TFDP1, MAPKAPK5, GMIP, FRAT2, ADGRB3, CCZ1, ST6GALNAC2, GFI1B, COPB2, ECEL1, ANXA5, WASF3, MRM2, CYP1A1, ACTB, CNOT4, NGRN, CNTLN, DAXX, GSTA1,
CDC14A, HPCA, ANKHD1, PAFAH1B3, APPBP2, GTF2A1, CADM4, KIFBP, GRK3, ARHGEF10, CDC16, MTA1, FGFR2, CSGALNACT2, GML, OXCT1, CDC123, HFE, CALR, BCAR3, ATP8B4, DNAJC9, FOLH1, FUT2, GORASP2,
CD86, FGF18, PUF60, AMH, CYP2C9, DCAKD, H2AC4, SHC1, CHL1, ADCY1, DHRS2, DYNC1H1, RNMT, H2BC5, CACNA1S, CDH18, CTSE, ALOX12B, GNAS, CES3, STAT5B, TEDC2, HNRNPL, CYP3A43, GMNN,
GDF2, DBN1, DDX27, PTPRC, SACK1E, IGF1R, APAF1, CENPC, RPN1, PSME2, FERMT2, COX6A1, FRAT1, RPL39L, AP4S1, FLJ11292, FBXW4P1, FUBP1, CD47, ARL1, DNAJC1, GABRA5, NALF2, ACTA1, CYP19A1,
NT5DC2, DOT1L, ATP2B1, EED, COL11A1, CIC, GMPR2, CYP2D6, LINC00574, TGFBR2, NENF, PIGB, PPIG, HSPH1, LAMA3, ARMC9, FGFR1, CD6

Set: CPC006 A375 24H-mk-0591-80.0
